GSE209582 1 V 3 CHLOROQUINE HUMAN
Homo sapiens, Enrichr library RummaGEO DrugPerturbations 2025

Study: GSE209582
Set type: genes differentially expressed after treatment with a drug or compound
Resource: https://rummageo.com/

Up-regulated or higher (709):
AAK1, ABHD10, ABHD4, ABHD8, ABI3BP, ACBD3, ACBD6, ACBD7, ACHE, ACOT12, ACSF2, ACVR1, ACYP2, ADAMTS18, ADCY4, ADCY6, ADCY8, ADGRE5, ADPRHL1, AEN, AFAP1L1, AGO3, AHRR, AK3, AKAP8L,
ALAS1, AMFR, AMZ2, ANAPC16, ANK1, ANKRD1, ANKRD12, ANXA1, ANXA2, ANXA3, ANXA4, AP3B2, APOBEC3C, APOBEC3F, APOBEC3H, APOE, APTX, AQP3, ARC, ARFGAP3, ARHGEF37, ARID5B, ARMCX3, ARRDC4, ASAH1,
ATF3, ATF5, ATG101, ATG4A, ATP6AP1, ATP6V1D, ATP6V1E1, AVPI1, B2M, B3GNT9, BAALC, BASP1, BCDIN3D, BCL2, BCL2L13, BCL2L2-PABPN1, BEX2, BHLHE40, BHLHE41, BLOC1S3, BMERB1, BMP2, BOD1, BORCS7, BRF2,
BRINP2, BRSK1, BSCL2, BTBD10, BTG2, BTG3, BTN2A1, C12orf76, C15orf40, C19orf38, C1orf54, C2CD2L, C3orf62, C8orf76, CADM2, CALCOCO1, CAMK2N1, CAMLG, CAPN7, CAV2, CBX5, CCBE1, CCDC50, CCDC90B, CD24,
CD63, CD8A, CDK15, CDKN1C, CDKN2AIP, CDPF1, CEP19, CERS2, CFAP43, CFH, CGRRF1, CHIC2, CHKA, CHMP1B, CHMP4B, CHMP5, CHRM3, CHRNB1, CHURC1, CIDEC, CIRSR, CLBA1, CLK4, CLSTN2, CLU,
CMBL, CNIH4, COA8, COL6A5, COL9A3, COLEC11, COMMD3, COPG1, COQ10A, COQ5, COX19, CPE, CREBL2, CRIPT, CRTAC1, CRYBB1, CSNK1D, CSPG4, CSRNP1, CSRNP2, CSRNP3, CTBS, CWC27, CYP1B1, CYP24A1,
CYP46A1, DACT3, DBT, DCLK2, DCLRE1C, DCP1A, DDB2, DDIT3, DDX50, DERPC, DGUOK, DHFR, DIABLO, DNAAF4, DNAI3, DNAI4, DNAJB2, DNAJC22, DNAJC8, DNAL1, DNAL4, DNASE1, DNTTIP1, DOK4, DPF2,
DR1, DSC3, DSCAM, DSN1, DUSP12, DUSP19, DUSP3, DUSP5, EDA2R, EHHADH, EIF5, ELF4, ELOF1, EMC3, EMC7, EMC8, EME1, EMILIN2, EMP3, ENTREP1, EPDR1, EPHB3, EPPK1, ERAP2, ERICH2,
ERVK3-1, ETFRF1, EYA1, FADS2, FAF2, FAM120AOS, FAM161B, FAM204A, FAM50A, FAM53C, FASN, FAT3, FAXDC2, FBLIM1, FBLL1, FBLN1, FBXL12, FBXO22, FBXO27, FBXO8, FBXW4, FCGRT, FERRY3, FGFR1OP2, FIBIN,
FLNC, FLRT3, FMN1, FRAT1, FRMPD2, FRRS1L, FTL, FUCA2, GABPB2, GADD45A, GADD45B, GARIN5A, GAS1, GATAD2B, GCNA, GCNT2, GDF15, GGCT, GJA3, GKAP1, GKN1, GLE1, GMDS, GMNN, GNG8,
GNL1, GNPDA1, GOLGA3, GOLPH3L, GOSR1, GOSR2, GPM6A, GPNMB, GPR179, GPRC5C, GTF2F1, GTF2IRD2B, GTPBP10, GUCY1A2, H2AC6, H3C7, HACD1, HAT1, HAUS2, HERC5, HEY2, HINFP, HMGCL, HMOX1, HOGA1,
HOXA5, HOXA9, HOXB4, HOXB6, HOXB7, HRCT1, HSCB, HSD17B14, HSPA6, IDI1, IDUA, IFI27L2, IFRD1, IFT46, IKBIP, IL10RB, IL13RA1, IL17F, IL6R, ILRUN, INA, ING4, INKA2, INO80D, INPP1,
INPP5D, IP6K2, IRAK1, IRAK4, IRF2BP2, IRF7, IRX6, ITM2C, JAG1, KBTBD2, KCNAB1, KCNK3, KCNMA1, KCTD5, KIAA0408, KIN, KLF10, KLF6, KLHDC10, KLHDC2, KLHL24, KLHL41, KRCC1, KRT18, KRT33A,
KRT75, KRT8, KRTAP19-1, LAMB3, LAMC2, LARP6, LASP1, LCA5L, LCAT, LDAH, LDHC, LHX2, LIF, LIN52, LIN7A, LLGL1, LMAN2L, LMNA, LOC102724023, LPIN1, LPP, LRMDA, LRRC27, LRRC41, LRRC8A,
LRRC8E, LSAMP, LUC7L, LURAP1L, MAF, MAFG, MAP1B, MAP3K2, MARK4, MBIP, MDK, MDM2, MED19, MED8, MEF2D, MEIS3, METAP1D, METAP2, METTL6, MICB, MKRN1, MLLT11, MMAB, MORN4, MOSPD1,
MOXD1, MRAS, MRC2, MROH8, MRPS18B, MSRB3, MTX1, MYH15, MYPN, N4BP3, NAA30, NAB2, NDRG4, NDUFAB1, NECTIN4, NEMP1, NFASC, NFKB2, NFKBIL1, NFU1, NGF, NGRN, NHLH2, NKIRAS1, NKPD1,
NMNAT1, NOSTRIN, NPC2, NR4A1, NT5C3A, NUB1, NUBP2, NUCB2, NUDT19, NYNRIN, NYX, OAZ3, OLFM2, ONECUT3, OPTN, OR11H7, OR2A42, OR2B8, OR2M3, ORAI1, ORAI2, ORMDL1, OSTN, OTULINL, OVGP1,
P3H2, PABIR3, PAIP2, PALLD, PALM3, PANK2, PARM1, PBXIP1, PCBP4, PCDH18, PCDHB8, PCNP, PDCD7, PDE11A, PDE6H, PDZD11, PEA15, PERP, PEX10, PFDN1, PGF, PGM2L1, PGPEP1, PHACTR4, PHF21B,
PHLDA3, PHYH, PIGBOS1, PINK1, PKIB, PKIG, PLA2G4C, PLAGL1, PLEKHA3, PLEKHA4, PLIN2, PMAIP1, PMEL, PNKD, PNMA2, PNPLA8, POFUT2, POLH, POPDC1, PPCS, PPIE, PPP1R15A, PRIM1, PRKACB, PROB1,
PRR11, PRRG4, PRSS22, PRSS23, PRXL2A, PTP4A2, PTTG1IP, PURB, QPCT, QPRT, RAB22A, RAB29, RAB33B, RAB9B, RAD9B, RARB, RBM18, RCAN2, RCBTB2, RDH10, RDH11, RELB, RENBP, RER1, RFPL2,
RHBDD2, RHOC, RIMBP2, RIOK3, RNASE7, RNASEH2B, RNF14, RNF19B, RNF25, RP9, RPN1, RPS27L, RRAGC, RRM2B, RSPH3, RTCA, RTF2, RTL5, RUFY1, RUNDC1, RYR2, S100A11, S100A2, S100Z, SACK1G,
SAXO2, SBSN, SC5D, SCCPDH, SCG3, SCN3B, SCN9A, SDC4, SDCBP2, SDHAF2, SDSL, SEC62, SEMA3C, SEPHS2, SERINC1, SERPINB1, SERPINH1, SERPINI1, SERTAD4, SESN1, SGCB, SHBG, SHISA4, SHOX2, SKA1,
SKIL, SLC12A4, SLC16A4, SLC25A18, SLC25A33, SLC25A43, SLC26A3, SLC2A3, SLC35A2, SLC35G2, SLC38A1, SLC4A3, SMARCA1, SMIM14, SMIM29, SMIM45, SMPDL3A, SNAP29, SNCA, SNRPA1, SNW1, SNX15, SORCS1, SOX30, SPATA12,
SPMIP1, SPMIP2, SPOCK3, SPOP, SRP19, SRR, STARD4, STIMATE, STING1, STK17A, STOM, STOML1, STX1A, STX3, SULF1, SUPT7L, SWAP70, SYF2, SYT12, SYTL2, SYTL5, TAMALIN, TCEAL4, TCHP, TEFM,
TFPI, TGFB1I1, THAP10, THAP2, TIGAR, TJAP1, TLCD5, TM2D1, TMCO1, TMED7-TICAM2, TMEM217, TMEM25, TMEM38A, TMEM41B, TMEM59, TMEM63C, TMEM69, TMEM79, TMT1A, TMUB2, TNFAIP3, TNFAIP8L2-SCNM1, TNFRSF10B, TNFSF9, TNNI3,
TNNT1, TP53I3, TP53INP1, TP53INP2, TPD52L2, TPGS1, TRIM38, TRIM43B, TRIP4, TRNP1, TSC22D3, TSG101, TSGA10, TSPAN11, TSPAN33, TTC24, TTC39A, TUBA1A, TUBB3, TUFT1, TXNIP, TXNL4B, TYW5, UAP1L1, UBE2A,
UBE2D2, UBE2H, UBE2L6, UFD1, UGT2A2, ULBP2, UNC5C, UNC93A, UPF3B, UPP1, UQCC6, USP6, VAMP8, VPS45, WBP1L, WBP4, WFDC12, WNT9A, XRCC2, YIPF4, YKT6, YPEL3, YPEL5, ZBED11, ZCCHC12,
ZER1, ZFAND2A, ZFYVE19, ZMAT3, ZNF251, ZNF26, ZNF263, ZNF329, ZNF331, ZNF383, ZNF410, ZNF425, ZNF461, ZNF493, ZNF501, ZNF506, ZNF512, ZNF554, ZNF569, ZNF583, ZNF585B, ZNF605, ZNF606, ZNF608, ZNF623,
ZNF629, ZNF674, ZNF738, ZNF814, ZNF84, ZNF875, ZPR1, ZSCAN18, ZSWIM9

Down-regulated or lower (1787):
AAAS, AARS2, AASDHPPT, AASS, ABCA2, ABCA3, ABCB10, ABCB7, ABCB8, ABCC1, ABCD3, ABCF2, ABHD14B, ABHD17C, ABTB3, ACACA, ACAD10, ACAD8, ACAD9, ACADM, ACADS, ACCS, ACLY, ACOD1, ACOT13,
ACOT7, ACTG1, ACTR1B, ACTR3, ACTR3B, ACTR5, ACY1, ADA, ADAM15, ADAM23, ADAMTS15, ADAMTS17, ADAT2, ADCY1, ADCY8, ADD2, ADGRA3, ADSL, ADSS2, AFAP1, AFG2A, AFG3L2, AFMID, AGAP9, AGBL5,
AGRN, AHCY, AHCYL1, AHI1, AHSA1, AIF1L, AK2, AK4, AKAP1, AKAP8, AKR7A2, AKT2, AKT3, ALCAM, ALDH16A1, ALDH18A1, ALDH1B1, ALDH1L2, ALDH3A2, ALDH4A1, ALDH5A1, ALDH7A1, ALDH9A1, ALG13, ALG6,
ALX4, ALYREF, AMBRA1, AMER1, AMH, AMMECR1, AMOT, AMPD2, AMPH, ANAPC15, ANAPC5, ANKH, ANKMY2, ANKRD39, ANKRD52, ANKS6, ANO10, ANP32A, ANP32B, ANXA6, ANXA7, AP1AR, AP1B1, AP1M1, AP2A1,
AP3B1, AP4B1, APBA2, APEH, APEX1, API5, APP, ARAF, ARHGAP17, ARHGAP18, ARHGAP26, ARHGAP44, ARHGDIA, ARHGEF25, ARHGEF39, ARHGEF9, ARK2C, ARL2, ARMC8, ARRB2, ARTN, ARV1, ASAP3, ASDURF, ASIC1,
ASL, ASNS, ASPH, ASXL1, ATAD3A, ATF4, ATF6B, ATG16L2, ATG2A, ATG7, ATG9A, ATIC, ATP11C, ATP13A1, ATP13A2, ATP1A4, ATP5F1A, ATP8A1, ATP8B2, ATPAF1, ATPSCKMT, ATXN10, ATXN2L, AUH, AURKA,
AUTS2, AXIN2, B3GALNT2, B3GNT5, B4GALNT1, B4GALNT3, B4GALT2, B4GALT5, B4GAT1, BABAM2, BACC1, BACE2, BAG1, BAG3, BAG6, BCAS3, BCAT1, BCKDHA, BCKDHB, BCKDK, BCL11A, BCL2L11, BCLAF1, BCOR, BCR,
BDH1, BECN1, BEND3, BICC1, BICD2, BLM, BLMH, BLTP2, BMP6, BMP7, BMS1, BNIP3, BOP1, BPHL, BRD8, BRIX1, BTN3A2, BTNL9, BUB1B, BUB3, BZW1, BZW2, C1GALT1C1, C1orf115, C1QBP,
C1QTNF6, C2CD5, CA12, CA2, CABIN1, CABLES1, CACNA1H, CACNA2D2, CACYBP, CALCB, CALM1, CALM2, CALR, CAMK1D, CAMKK2, CAMKMT, CAPN15, CAPNS1, CAPRIN1, CAPRIN2, CARD16, CARM1, CARMIL1, CARNMT1, CARS1,
CARS2, CASP7, CBR4, CBX2, CBX6, CC2D1A, CC2D2A, CCDC18, CCDC57, CCDC61, CCDC74B, CCDC85C, CCDC86, CCNA2, CCNB1, CCNB2, CCNB3, CCNC, CCND1, CCND2, CCNE1, CCNF, CCNH, CCNL2, CCNY,
CCT2, CCT3, CCT5, CCT6A, CCZ1B, CD2AP, CD55, CDC20, CDC45, CDC6, CDC73, CDCA2, CDCA3, CDCA7, CDCA7L, CDCA8, CDH2, CDK16, CDK5R1, CDK5RAP3, CDKN2C, CDV3, CDYL, CELSR1, CENPI,
CEP131, CEP164, CEP78, CEP83, CERCAM, CFAP20, CGN, CHAF1B, CHCHD6, CHD1L, CHD7, CHERP, CHML, CHMP6, CHMP7, CHORDC1, CHRNA5, CHST10, CHTF18, CHUK, CIAO1, CILK1, CITED2, CKAP4, CKB,
CKMT1B, CLASP1, CLMN, CLN6, CLNS1A, CLPTM1L, CLTCL1, CLUH, CMTM6, CMTR1, CNIH2, CNNM3, CNOT12, COASY, COBL, COBLL1, COCH, COG2, COL18A1, COL25A1, COL27A1, COL4A2, COL4A5, COL4A6, COLEC12,
COMMD8, COPG2, COPS3, COPS7A, COQ2, COQ3, COQ8A, CORO1C, CORO7-PAM16, CPNE1, CPSF1, CPSF2, CPSF3, CPSF4, CPSF6, CPT2, CREB3L2, CREBZF, CRYZ, CRYZL1, CS, CSE1L, CSPG5, CSPP1, CTCF,
CTNNB1, CTPS1, CTSA, CTSC, CUTC, CYB5R4, CYFIP1, CZIB, DAAM1, DACH1, DAPK1, DARS2, DCAF1, DCAF11, DCAF6, DCAF8, DCBLD1, DCTN1, DCTN2, DCUN1D4, DDB1, DDIT4, DDX1, DDX11, DDX18,
DDX19A, DDX24, DDX42, DDX5, DDX51, DDX54, DDX56, DECR1, DEK, DELE1, DENND11, DENND1A, DENND5A, DEPDC1B, DERL3, DESI2, DGCR8, DGKZ, DHCR24, DHCR7, DHODH, DHRS11, DHX15, DHX29, DHX36,
DHX37, DHX9, DIAPH1, DIDO1, DIMT1, DIP2A, DIPK2A, DIS3L2, DLAT, DLST, DLX1, DNA2, DNAAF5, DNAJC10, DNAJC21, DNAJC5, DNM3, DNMT1, DNMT3B, DNPEP, DOCK1, DOCK4, DOCK5, DOCK6, DOK3,
DOP1B, DPAGT1, DPH1, DPP3, DPY19L1, DPYSL2, DPYSL5, DTD1, DTL, DTWD2, DVL2, DYNC2I2, DYRK2, DZIP1, DZIP1L, E2F3, E2F5, EBPL, ECPAS, EDEM2, EEF1A1, EEF1G, EEF2, EEF2K, EEF2KMT,
EEFSEC, EFTUD2, EHBP1, EHD3, EHMT2, EIF1AX, EIF2B3, EIF2B4, EIF2D, EIF3B, EIF3C, EIF3E, EIF3F, EIF3H, EIF3K, EIF3L, EIF4A1, EIF4B, EIF4E2, EIF4G1, EIF5AL1, EIF5B, ELAC2, ELOVL6, EMILIN3,
EML3, EML4, ENAH, ENO1, ENOSF1, ENTPD5, ENTREP3, EOGT, EP400, EPAS1, EPHA6, EPN2, EPRS1, ERCC2, ERLIN1, ESD, ESPL1, ESRRB, ESRRG, ESYT1, ETFA, ETFDH, ETS2, EVC, EVL,
EWSR1, EXOC6, EXOSC8, EXTL3, FAAP100, FABP5, FAF1, FAH, FAHD2A, FAM117B, FAM120A, FAM171A1, FAM217B, FAM219B, FAM3C, FAM53B, FANCA, FAR1, FASN, FASTKD2, FASTKD3, FASTKD4, FASTKD5, FBF1, FBH1,
FBXL4, FBXO4, FBXW8, FCN3, FCSK, FDPS, FECH, FERMT3, FEZ2, FGFR2, FGFR3, FHOD1, FIBP, FIG4, FIGNL1, FKBP10, FKBP1A, FKBP3, FKBP4, FLII, FLNA, FLT4, FMN2, FMNL2, FMNL3,
FOCAD, FOXO1, FOXRED1, FOXRED2, FPGS, FPGT, FSCN1, FTSJ1, FUS, FUT8, FXN, FXR1, G2E3, G3BP1, G6PC3, GAA, GAK, GALNT1, GALNT18, GALNT2, GANAB, GAPDH, GARS1, GART, GATA6,
GATB, GBA2, GCAT, GCDH, GCLM, GCN1, GCSH, GDI2, GEMIN4, GEMIN8, GFM1, GGA2, GGCX, GJA1, GK5, GLB1L, GLB1L2, GLDC, GLG1, GLI2, GLT8D1, GLUL, GLYAT, GMPPA, GMPPB,
GNB3, GNL3, GNPAT, GNPDA1, GNPTAB, GOLGA8A, GOLGA8B, GOLT1A, GOT2, GPATCH4, GPCPD1, GPD1L, GPHN, GPLD1, GPRC5B, GPRIN1, GPS1, GPT2, GRAMD1A, GRAMD4, GRB10, GRB14, GRK2, GRK3, GRSF1,
GSPT1, GSTK1, GSTZ1, GTF2H2, GTF2H3, GTF3C1, GTF3C2, GTPBP1, GUSB, GXYLT2, GYG1, GYS1, H1-10, HACE1, HADHA, HAUS3, HAUS4, HAUS5, HDAC2, HDAC3, HDAC6, HDDC3, HEATR3, HECTD3, HEXA,
HEXD, HGH1, HIBADH, HIBCH, HIC2, HIP1R, HIPK2, HIRA, HLF, HMBS, HMG20B, HMGA1, HMGB1, HMGB3, HMGN5, HMGXB4, HNRNPA1, HNRNPA2B1, HNRNPAB, HNRNPD, HNRNPDL, HNRNPF, HNRNPH1, HNRNPH3, HNRNPK,
HNRNPL, HNRNPR, HNRNPU, HNRNPUL1, HOMER1, HOOK2, HOXD13, HPRT1, HPS4, HSD17B4, HSP90AB1, HSP90B1, HSPA1B, HSPA4, HSPA5, HSPA8, HSPA9, HSPD1, HSPH1, HYOU1, IARS1, IARS2, IBTK, ICE2, IDH1,
IDH2, IDH3G, IFRD2, IFT140, IFT172, IFT38, IGF2BP2, IGSF9B, IKBKB, IL17RA, ILF3, ILK, ILKAP, IMMT, IMP4, IMPA1, IMPACT, IMPDH1, IMPDH2, INCENP, INPP4A, INPP5A, INPP5B, INPPL1, INTS1,
INTS10, INTS3, INVS, IPO11, IPO4, IPO5, IQCE, IRS4, ISG20L2, ISOC1, ITGA2, ITGB1BP2, ITGB3BP, ITGB5, ITPK1, IVD, IVNS1ABP, IWS1, JADE1, JAKMIP1, JKAMP, JPT2, JRK, KAT14, KAT2A,
KATNB1, KBTBD6, KBTBD7, KBTBD8, KCNG1, KCTD12, KCTD15, KCTD3, KDELR2, KDM1A, KDM1B, KDM8, KHDRBS1, KHSRP, KIAA0586, KIF14, KIF15, KIF20A, KIF23, KIF26A, KIT, KLC3, KLC4, KLF13, KLHL13,
KNTC1, KPNA2, L3MBTL3, LACTB, LAMA1, LAMB1, LAP3, LARGE2, LARP1, LARP1B, LARS1, LARS2, LAS1L, LBHD1, LBR, LDHA, LDHD, LDLR, LDOC1, LENG8, LETM1, LGALSL, LIN9, LLGL1, LMNB1,
LOC102724560, LONP1, LPAR3, LPCAT1, LPCAT2, LPCAT3, LRBA, LRIG1, LRIG3, LRP2, LRP8, LRRC20, LRRC3, LRRC8B, LTA4H, LUC7L2, LYPLA1, MACROH2A1, MAGED1, MAGED4, MAGOHB, MAMDC4, MAN2B1, MANEA, MAP3K4,
MAP3K5, MAP4, MAP7, MAPK1IP1L, MARCHF8, MARCKS, MARS1, MARS2, MAT2A, MATCAP1, MATK, MBLAC2, MBTPS1, MCCC2, MCM3, MCM3AP, MCM5, MCM6, MCM7, MCM8, MECR, MED15, MED22, MED25, MEGF8,
MEN1, METAP1, METTL1, METTL3, MFSD1, MFSD11, MGAT5, MGRN1, MICAL3, MICU1, MINK1, MIPEP, MIS18BP1, MLLT3, MLLT6, MLXIPL, MMD, MMS19, MMS22L, MMUT, MOCOS, MOCS1, MORC4, MRI1, MRPL12,
MRPL16, MRPL3, MRPL38, MRPL39, MRPS25, MRPS26, MRPS27, MRPS30, MRPS34, MRRF, MRS2, MSH3, MSH6, MSN, MTA1, MTA2, MTERF4, MTF2, MTFR1, MTG1, MTHFD1, MTHFD1L, MTHFD2, MTMR10, MTPAP,
MTR, MTRR, MVB12A, MXRA8, MYB, MYBBP1A, MYC, MYCBP, MYH10, MYH9, MYO10, MYO19, MYO1E, MYO5C, MZT1, N4BP1, NAA10, NAA15, NAA25, NAA50, NADK2, NAF1, NAGA, NAGLU, NAGPA,
NAP1L1, NAP1L3, NARS2, NASP, NAT10, NBEAL2, NCAPD2, NCAPD3, NCDN, NCKIPSD, NCOA3, NCOA5, NCS1, NCSTN, NDC1, NDRG1, NDRG2, NDST2, NDUFA10, NDUFAF3, NDUFAF4, NDUFAF5, NDUFV2, NECTIN1, NEFM,
NEK4, NELFCD, NETO2, NFATC2IP, NFS1, NIBAN2, NID2, NIPSNAP2, NISCH, NIT1, NKRF, NLE1, NLRP4, NME4, NNT, NOB1, NOC3L, NOL10, NOL6, NOLC1, NOMO1, NONO, NOP14, NOP16, NOP53,
NOP56, NOP58, NPEPL1, NPEPPS, NPHP3, NPM1, NPR2, NPTN, NPTX1, NR2C1, NR6A1, NRARP, NRBP1, NRXN3, NSFL1C, NSMAF, NSMCE4A, NSMF, NSUN2, NT5DC2, NUBPL, NUCB1, NUDT10, NUDT11, NUDT12,
NUDT16, NUDT3, NUP133, NUP153, NUP188, NUP85, NUP93, ODF2, OGDHL, OGFOD1, OLFM1, OMA1, OSBPL3, OSBPL5, OSGEP, OSR2, OTUD3, OTUD4, OTUD6B, OXCT1, P3H4, P4HA1, P4HB, PA2G4, PABIR2,
PABPC1, PABPC1L, PABPC4, PAICS, PAK1IP1, PALD1, PALM2AKAP2, PALS2, PAPSS1, PAQR3, PAQR6, PARN, PARP1, PARP2, PARP8, PARVB, PATZ1, PAXIP1, PBX2, PCCA, PCCB, PCDHB11, PCDHB16, PCDHGC3, PCF11,
PCGF3, PCID2, PCIF1, PCK2, PCMTD2, PCNX3, PCSK6, PDAP1, PDCD11, PDE3B, PDE4A, PDHB, PDIA3, PDIA4, PDIA5, PDIA6, PDLIM1, PDLIM7, PDPK1, PDPN, PELO, PEX7, PFAS, PFKFB3, PFKL,
PFKM, PFKP, PGAM4, PGGHG, PGK1, PGM1, PGM2, PHB2, PHF10, PHF13, PHF14, PHGDH, PHKA1, PHKA2, PHKB, PI4KA, PIEZO1, PIGF, PIGK, PIGO, PIGS, PIGW, PIK3AP1, PIK3CB, PIK3R2,
PIM2, PINX1, PIP5K1C, PIR, PITPNB, PITRM1, PKM, PKP2, PKP4, PLA2G4A, PLCB3, PLD2, PLEKHA7, PLEKHJ1, PLK1, PLK4, PLOD1, PLSCR1, PLXNA1, PLXNA2, PMEPA1, PMM2, PMS1, PNPT1, PODXL,
PODXL2, POGLUT1, POGLUT3, POLA1, POLE2, POLE3, POLR1A, POLR1G, POLR2E, POLR3B, POLR3E, POLR3G, POLR3H, POMGNT1, POMGNT2, PON2, POTEF, POU3F2, POU3F3, POU4F1, PPA1, PPA2, PPAN-P2RY11, PPARGC1B, PPDPF,
PPIA, PPIB, PPIL2, PPIP5K1, PPOX, PPP1CC, PPP2R1A, PPP2R1B, PPP5C, PPP6R2, PPP6R3, PPRC1, PPTC7, PPY, PRC1, PRDM4, PRDX1, PRDX3, PRDX5, PRKAG1, PRKAG2, PRKAR2B, PRKCSH, PRKD1, PRKX,
PRMT1, PRMT2IP, PRMT3, PRMT5, PRMT6, PRMT7, PRNP, PROSER2, PRPF19, PRPF31, PRPF38B, PRPF4, PRPF8, PRPS2, PRR22, PSAT1, PSIP1, PSKH1, PSMC5, PSMC6, PSMD1, PSMD14, PSMD3, PSMD7, PSME1,
PSME3, PSPC1, PTBP1, PTBP2, PTCD3, PTGES2, PTGES3, PTK2, PTK7, PTMA, PTPN18, PTPRF, PTRH1, PTRH2, PUM3, PUS1, PUS7, PWP1, PWP2, PXMP2, PYCR1, PYCR3, PYROXD1, QARS1, QTRT1,
QTRT2, RAB11A, RAB28, RABGAP1L, RABGGTA, RABL3, RACK1, RAD23A, RAD54L, RADIL, RAI14, RALGDS, RAN, RAP1GDS1, RAPGEF4, RAPGEFL1, RARS2, RASA2, RASL11B, RBBP7, RBFA, RBM10, RBM12, RBM14-RBM4, RBM15,
RBM19, RBM26, RBM39, RBMX, RBMXL1, RBP1, RCC1, RCC2, RCL1, REEP5, RETSAT, REXO2, RFC2, RFC3, RFLNB, RHOB, RIMKLB, RIMS3, RIMS4, RIOK1, RNASE12, RNASE3, RND3, RNF10, RNF103-CHMP3,
RNF145, RNF20, RNF216, RNF44, RNPC3, RPAP1, RPGR, RPIA, RPL10A, RPL12, RPL14, RPL15, RPL17-C18orf32, RPL18A, RPL19, RPL22L1, RPL23A, RPL27A, RPL29, RPL3, RPL4, RPL5, RPL6, RPL7A, RPL8,
RPLP0, RPS11, RPS13, RPS18, RPS23, RPS24, RPS25, RPS4X, RPS6, RPS6KA2, RPS8, RPTOR, RPUSD4, RRAGA, RRBP1, RREB1, RRM1, RRM2, RRP12, RRP1B, RRS1, RSAD1, RTEL1, RTKN, RTL8B,
RTN4, RUMY1, RUMY2, RUNX1T1, RUVBL1, SAAL1, SACK1D, SAFB2, SAMD4A, SARS2, SART3, SATB2, SBF1, SCARB1, SCD, SCFD2, SCGB1D1, SCLY, SCO1, SCRN2, SCYL1, SDAD1, SDK2, SEC14L3, SEC16A,
SEC23A, SEC23IP, SEC24C, SECISBP2, SEH1L, SELENON, SELENOW, SEMA4D, SEMA4F, SEPTIN10, SEPTIN2, SERBP1, SERGEF, SETDB1, SETMAR, SF1, SF3B3, SFI1, SFPQ, SFXN1, SFXN2, SFXN4, SGPP2, SH2B3, SH2D5,
SH3BP4, SHMT1, SHMT2, SHPK, SIL1, SIPA1L1, SIX1, SKIC8, SLAIN1, SLC10A7, SLC11A2, SLC12A9, SLC16A1, SLC16A14, SLC18B1, SLC19A1, SLC1A4, SLC1A5, SLC20A1, SLC25A10, SLC25A11, SLC25A13, SLC25A15, SLC25A17, SLC25A2,
SLC25A21, SLC25A23, SLC25A3, SLC25A37, SLC25A39, SLC25A5, SLC25A6, SLC26A6, SLC27A4, SLC29A1, SLC29A2, SLC2A1, SLC30A9, SLC33A2, SLC35G1, SLC35H1, SLC37A4, SLC38A7, SLC39A10, SLC39A11, SLC39A4, SLC44A1, SLC5A6, SLC6A15, SLC6A4,
SLC6A9, SLC7A1, SLC7A11, SLC7A5, SLC7A6, SLCO4A1, SLCO4C1, SLIT2, SLITRK5, SLPI, SMARCA4, SMARCC1, SMARCC2, SMOC1, SMPD4, SMYD2, SMYD5, SND1, SNN, SNRNP48, SNRPD2, SNX14, SNX22, SNX25, SNX29,
SNX5, SOAT1, SON, SORD, SOX12, SPC25, SPDL1, SPECC1, SPIDR, SPIN4, SPRTN, SPTBN2, SPTLC2, SRBD1, SREBF1, SRI, SRMS, SRP72, SRPK3, SRPRA, SRSF1, SRSF10, SRSF11, SRSF2, SRSF3,
SRSF4, SRSF5, SRSF6, SRSF7, SRSF8, SSBP4, SSRP1, ST3GAL6, ST6GAL1, STAT5B, STEAP3, STIP1, STK10, STK25, STK26, STK36, STK39, STRN4, STT3B, STUB1, STX2, SUCLG2, SUDS3, SUFU, SUGCT,
SUMF2, SUN2, SUV39H1, SVIP, SYCP2L, SYMPK, SYNCRIP, SYT7, TACC3, TAF15, TAF1D, TAF2, TAF4B, TAF9B, TALDO1, TAMM41, TANGO6, TARBP1, TARDBP, TARS1, TARS2, TARS3, TASP1, TATDN3, TBC1D13,
TBC1D14, TBC1D15, TBC1D16, TBC1D22A, TBC1D32, TBC1D4, TBC1D9B, TBCCD1, TBCD, TBL1X, TBL3, TCAF1, TCEA1, TCERG1, TCOF1, TCP1, TCTN3, TDG, TDP1, TDRD3, TEAD4, TELO2, TERT, TEX10, TFAM,
TFAP4, TFRC, TGDS, THADA, THOC2, THUMPD1, TIA1, TIAM1, TIMM23, TIMM23B, TIMM44, TIMM8A, TIMP3, TKFC, TKT, TLE3, TLE4, TLN1, TM7SF2, TMA16, TMEM106C, TMEM109, TMEM129, TMEM131L, TMEM132A,
TMEM143, TMEM164, TMEM168, TMEM177, TMEM183A, TMEM268, TMEM50B, TMPO, TMX2, TNPO2, TNS3, TOE1, TOMM20, TONSL, TOP1, TOPORS, TP53BP1, TPCN2, TPD52L1, TPGS2, TPP2, TPX2, TRA2A, TRA2B, TRAF3,
TRAF7, TRAK1, TRAP1, TRAPPC11, TRAPPC12, TRAPPC9, TRDMT1, TRIM13, TRIM14, TRIM24, TRIM27, TRIM28, TRIM37, TRIM65, TRIP10, TRIP13, TRMT10A, TRMT10C, TRPC4AP, TSC2, TSEN2, TSLIG3A, TSPAN14, TSPYL1, TSR1,
TTC13, TTC19, TTC21B, TTC27, TTC28, TTC3, TTC33, TTC5, TTLL12, TTLL4, TTYH2, TUB, TUBA1B, TUBB, TUBB4B, TUBB6, TUBGCP2, TUBGCP6, TUFM, TWNK, TXNDC11, TXNDC15, TXNDC5, TXNRD1, TXNRD3,
TYK2, TYW1, TYW3, U2AF2, UAP1, UBA1, UBA2, UBA5, UBA6, UBE2D3, UBE2E3, UBE2G2, UBE3A, UBE3B, UBE3C, UBE4B, UBL4A, UBP1, UBQLN2, UBQLN4, UBTF, UBXN6, UCHL3, UCK2, UGT8,
UHRF1, ULK1, ULK3, UMPS, UNC13B, UNC5B, UNG, UNK, URB1, URB2, USP13, USP22, USP25, USP32, USP40, USP46, USP48, USP5, USP7, UTP18, UTP20, UXT, VAC14, VAMP2, VARS1,
VAV2, VCP, VDAC1, VDAC3, VEGFA, VPS33B, VPS35L, VPS51, VPS52, VPS8, VRK1, VSIG2, VTI1B, VWA8, VWDE, WARS2, WDFY2, WDR1, WDR18, WDR3, WDR35, WDR36, WDR4, WDR41, WDR44,
WDR59, WDR62, WDR70, WDR77, WDR91, WNK2, WRAP53, WRN, WSB1, WSCD1, WWC1, XPNPEP1, XPO1, XPO5, XPO6, XPOT, XRCC5, XRCC6, XRN2, XXYLT1, XYLB, XYLT2, YARS1, YBX3, YLPM1,
YTHDC1, YTHDC2, YTHDF3, YWHAE, YWHAG, YWHAH, YWHAZ, ZBED1, ZBTB12, ZBTB14, ZC3H4, ZC3H7A, ZDHHC11, ZDHHC3, ZDHHC6, ZDHHC7, ZFPL1, ZHX3, ZIC3, ZMIZ1, ZMIZ2, ZMYM2, ZMYM3, ZNF18, ZNF185,
ZNF207, ZNF235, ZNF25, ZNF280D, ZNF281, ZNF286A, ZNF485, ZNF536, ZNF587B, ZNF784, ZW10, ZWINT
